Silenced gene: GCN1
Species: Homo sapiens
Database: CM4AI KOLF21J CRISPRi Gene Perturbation Atlas, Harmonizome

Up-regulated genes (261):
AADACL4, ADAM19, ADAM7, ADCY4, AHSG, AKR1B15, ALPK3, ANKRD34A, ANXA13, ANXA5, ANXA8, AQP1, ARR3, ASGR2, ASIC2, BANF1, BAZ1B, BTK, BTNL8, C16orf95, C17orf67, C1QTNF9, C2orf78, C4BPA, C4orf50,
C6orf15, CALCA, CALHM1, CARD6, CCDC32, CCDC34, CCDC92, CDAN1, CEACAM5, CEBPA, CELA1, CFAP251, CFHR4, CHRFAM7A, CLEC18B, CLEC19A, CLEC1B, CLEC4A, CLIC3, CNTNAP4, COG2, COL6A5, CPEB2, CRYBG1, CST1,
CTSE, CTXN1, CYP24A1, CYP4F12, DCT, DEPTOR, DGUOK, DNAAF8, DOC2B, EFCC1, EID3, EIF2S3B, EMP1, ENDOU, EPGN, EPHX4, EPO, EPS8L2, ERMN, EZHIP, FABP12, FAIM2, FAM177B, FAM240A, FBLN7,
FBXL4, FBXO4, FCGR3B, FCN3, FETUB, FFAR4, FIBIN, FOS, FOXS1, FUT5, GAL3ST1, GALNT9, GAPVD1, GARIN6, GATA4, GBX2, GDNF, GIPR, GJB6, GJC1, GLT1D1, GLYAT, GPATCH2L, GPR33, GPR84,
GPR85, GPX1, GSDMB, GSTP1, H2BW2, HBG2, HCRT, HCST, HENMT1, HHLA2, HK1, HLA-DRB5, HMGCS2, HSD11B1L, HSD3B7, HSPB7, IFITM2, IFNAR2, IL22RA1, IRF5, KCNA6, KCNRG, KHDC1L, KIAA1755, KLHDC8A,
KNSTRN, LGALS14, LGALS2, LHX5, LILRB3, LOC124903317, LOC128125822, LRRC25, LRRC74B, LRRN4CL, LRTM3, LTB, LURAP1L, MAP4K2, MC5R, MCMBP, MCOLN1, MECP2, MMP12, MMP17, MOBP, MRPL49, MRPS17, MRPS6, MYBPHL,
MYCN, NADSYN1, NAP1L2, NDUFAF8, NPHS2, NTRK2, NTSR2, NUP42, NXPE1, ODAPH, OLAH, OOSP1, OR10AD1, OR4E2, ORAI2, OSGIN1, P2RY6, PAX4, PCDHAC2, PDLIM7, PDXP, PEBP1, PGLYRP1, PHF24, PIWIL1,
PKD2L1, PLA2G4D, PLCH2, PMCH, PMP22, PNLIP, PNPLA1, POLR2G, POU4F3, PRG2, PRSS33, PRTN3, PSKH2, PTCHD4, PTHLH, PTMS, PTPRC, PYHIN1, PYROXD1, RAET1E, RAMP3, RAX, RBM10, RELL1, RETN,
RFPL2, RGCC, RGS4, RINL, RMC1, RPL13, RPL18A, RPL29, RRM1, RSPO1, S100A7, SCNN1B, SDC1, SENP2, SEPTIN12, SLAMF6, SLC13A2, SLC22A6, SLC25A17, SLC26A1, SLC36A2, SLC45A2, SLC60A2, SLC71A1, SMPD1,
SNAI2, SNX31, SOCS1, SOX18, SP100, SPINK1, SPR, SPRY1, SSTR3, STARD5, STMN4, STRIT1, STUB1, STXBP3, SUPT5H, SUSD4, TERB2, TEX101, TGM3, THNSL2, TMEM134, TMEM198, TMEM215, TP63, TRPM5,
TRPV3, TTR, UBA7, VCX2, VMO1, WT1, ZC3H12D, ZFP57, ZNF296, ZNF461, ZNF467
